Gene set: naringenin-4422
Species: Homo sapiens
Database: Harmonizome dataset CMAP Signatures of Differentially Expressed Genes for Small Molecules
Set type: small molecule perturbation
Association: gene-small molecule associations by differential expression of gene following small molecule perturbation
Measurement: gene expression by microarray

Increased expression (98):
A4GALT, AAMDC, ACP3, ADAMTSL3, AGER, ALS2CL, ATXN7L1, BCAM, BCAT2, BCL2, BMP8B, BRS3, C1QB, C22orf46P, CAMK2B, CASP2, CDC14B, CEP135, COL8A2, COLGALT2, CPSF1, CTNS, DIO2, DNAJB9, DPF1,
E2F5, EDNRA, EGR3, ELAPOR1, EPM2A, FADS2, FAM169A, FASTKD4, FRMD1, FXYD5, GNG3, GOSR1, GPATCH2L, GRIP2, GRM1, HEXIM1, HLA-DPA1, HPGD, IL11RA, IL2RB, JAK2, KCNK5, KIAA0040, KRT16, KRT9,
LAT2, LINC00260, LY86, MAGEA5P, MALL, MEF2C, MINAR1, MMP19, NAALAD2, NDRG2, NFATC1, NOX1, NPY1R, OR2F1, ORAI2, PART1, PCDHGA8, PDLIM3, PLEKHH3, PMS2P3, PPP2R5B, PSAT1, PTHLH, RAB6A, RAB6B,
RAPGEFL1, RARA, RASL11B, RBP4, RGCC, RPS28, S100A7, SEMA4F, SERPINE1, SLC48A1, SPON2, SYK, TBX6, TCF12, TENT5C, THTPA, TRIL, TTLL3, URB1, WHRN, XYLB, ZNF236, ZNF639

Decreased expression (100):
- GRB7 (growth factor receptor bound protein 7)
- TNNI3 (troponin I3, cardiac type)
- GNA14 (G protein subunit alpha 14)
- RUSC2 (RUN and SH3 domain containing 2)
- MMP3 (matrix metallopeptidase 3)
- NAA80 (N-alpha-acetyltransferase 80, NatH catalytic subunit)
- PCDHB12 (protocadherin beta 12)
- IFIT1 (interferon induced protein with tetratricopeptide repeats 1)
- AFDN-DT (AFDN divergent transcript)
- RAB3A (RAB3A, member RAS oncogene family)
- RORC (RAR related orphan receptor C)
- PLA2G4C (phospholipase A2 group IVC)
- ZBTB44 (zinc finger and BTB domain containing 44)
- CAMK1 (calcium/calmodulin dependent protein kinase I)
- SLC67A1-AS (SLC67A1 antisense RNA)
- WNT10B (Wnt family member 10B)
- CEACAM4 (CEA cell adhesion molecule 4)
- KPNA5 (karyopherin subunit alpha 5)
- CD82 (CD82 molecule)
- NPTX1 (neuronal pentraxin 1)
- JHY (junctional cadherin complex regulator)
- GADD45G (growth arrest and DNA damage inducible gamma)
- HIRA (histone cell cycle regulator)
- NIPSNAP3B (nipsnap homolog 3B)
- MINDY3 (MINDY lysine 48 deubiquitinase 3)
- OR1D2 (olfactory receptor family 1 subfamily D member 2)
- JPH3 (junctophilin 3)
- ATP2A1 (ATPase sarcoplasmic/endoplasmic reticulum Ca2+ transporting 1)
- MCTP1 (multiple C2 and transmembrane domain containing 1)
- EVA1B (eva-1 homolog B)
- HERC5 (HECT and RLD domain containing E3 ubiquitin protein ligase 5)
- SH3TC1 (SH3 domain and tetratricopeptide repeats 1)
- ELSPBP1 (epididymal sperm binding protein 1)
- ATP10D (ATPase phospholipid transporting 10D (putative))
- TBL1Y (transducin beta like 1 Y-linked)
- LY6G6C (lymphocyte antigen 6 family member G6C)
- IL2 (interleukin 2)
- ACADS (acyl-CoA dehydrogenase short chain)
- POU4F2 (POU class 4 homeobox 2)
- PHOX2A (paired like homeobox 2A)
- RNF126P1 (ring finger protein 126 pseudogene 1)
- CPNE7 (copine 7)
- LSM14B (LSM family member 14B)
- MFGE8 (milk fat globule EGF and factor V/VIII domain containing)
- THBS3 (thrombospondin 3)
- PREX2 (phosphatidylinositol-3,4,5-trisphosphate dependent Rac exchange factor 2)
- RASSF2 (Ras association domain family member 2)
- HOXB2 (homeobox B2)
- CCL16 (C-C motif chemokine ligand 16)
- FLJ21369
- RNF43 (ring finger protein 43)
- ERN2 (endoplasmic reticulum to nucleus signaling 2)
- MGC2889 (uncharacterized protein MGC2889)
- MX2 (MX dynamin like GTPase 2)
- KLF7 (KLF transcription factor 7)
- NYNRIN (NYN domain and retroviral integrase containing)
- VIM (vimentin)
- OAS3 (2'-5'-oligoadenylate synthetase 3)
- FBXL7 (F-box and leucine rich repeat protein 7)
- TPSG1 (tryptase gamma 1)
- C1QTNF3 (C1q and TNF related 3)
- IL12RB1 (interleukin 12 receptor subunit beta 1)
- SPTBN5 (spectrin beta, non-erythrocytic 5)
- PDE6B (phosphodiesterase 6B)
- CYP26B1 (cytochrome P450 family 26 subfamily B member 1)
- MAST3 (microtubule associated serine/threonine kinase 3)
- GABRB2 (gamma-aminobutyric acid type A receptor subunit beta2)
- B3GNT4 (UDP-GlcNAc:betaGal beta-1,3-N-acetylglucosaminyltransferase 4)
- ADAM2 (ADAM metallopeptidase domain 2)
- PGPEP1 (pyroglutamyl-peptidase I)
- H1-3 (H1.3 linker histone, cluster member)
- GREB1L (GREB1 like retinoic acid receptor coactivator)
- PLEKHA6 (pleckstrin homology domain containing A6)
- WDR33 (WD repeat domain 33)
- TNFSF9 (TNF superfamily member 9)
- OAS1 (2'-5'-oligoadenylate synthetase 1)
- BICDL1 (BICD family like cargo adaptor 1)
- MEGF6 (multiple EGF like domains 6)
- KRT83 (keratin 83)
- NKX2-5 (NK2 homeobox 5)
- BTF3P11 (basic transcription factor 3 pseudogene 11)
- CDHR2 (cadherin related family member 2)
- CFAP45 (cilia and flagella associated protein 45)
- FLJ11710
- CSF1R (colony stimulating factor 1 receptor)
- FAM110B (family with sequence similarity 110 member B)
- RIGI (RNA sensor RIG-I)
- RPL10L (ribosomal protein L10 like)
- CAMK1D (calcium/calmodulin dependent protein kinase ID)
- SERPINB5 (serpin family B member 5)
- NEUROD1 (neuronal differentiation 1)
- BTF3P12 (basic transcription factor 3 pseudogene 12)
- MUC6 (mucin 6, oligomeric mucus/gel-forming (gene/pseudogene))
- ARPIN (actin related protein 2/3 complex inhibitor)
- H3C6 (H3 clustered histone 6)
- AP1S1 (adaptor related protein complex 1 subunit sigma 1)
- AMT (aminomethyltransferase)
- NPY4R (neuropeptide Y receptor Y4)
- PTPRS (protein tyrosine phosphatase receptor type S)
- ANXA2P3 (annexin A2 pseudogene 3)
